Organism: Homo sapiens
Source: Enrichr library LINCS L1000 Chem Pert
Set type: genes differentially expressed after treatment with a drug or compound
Resource: https://clue.io/

Up-regulated or higher (244):
CBX3, PTK2B, PKP3, WASHC3, C11ORF48, ESD, BHMT, ILK, LINC00115, CREBL2, DDX4, COBL, MBNL1, AGGF1, KIRREL1, AMZ2, CLU, HIGD1A, DKFZP434A062, ATP8B3, DCTD, DMWD, CCND1, PPP3CA, FAIM,
GUCY1B2, GABRB3, ARHGAP19, FERRY3, TANK, OXSR1, ANXA4, REEP5, CREB1, APOO, KNL1, PTN, CCR9, COLGALT2, CT62, NEBL, FBXL12, CDC5L, CH25H, OTULINL, MPIG6B, DDX56, ATP5F1D, ASB4, HEBP1,
PCM1, AKIRIN2-AS1, ADRA2A, HLTF, CRBN, BDH2, HSPH1, PAX4, GNL3LP1, FOXG1, GAPDH, ELAVL1, AKR1C2, GUCY1B1, PTGES, SMC1A, ENDOU, DYNLT1, CDKN2D, HNRNPAB, LAP3, NR0B1, DBH, PRKAG2, CRAT,
CNPY2, CEP72, FLJ42627, ARHGEF3, ENSA, ATPAF2, SPACA9, SYNGR3, UTP14A, KRT5, CCL25, BIRC2, GBX2, DDX18, GMPPA, CLN8, TBC1D1, ASRGL1, CPD, NUSAP1, CGREF1, CACNG5, APC2, FAM149B1, SIRT3,
ERG, EPOR, CAV3, CD40, CCDC25, TCL6, BCAN, GNAZ, AASS, PRCP, CCDC106, HEMK1, CCDC144A, ATP2B4, NRL, HDGFL3, ARID4A, DUSP22, CEP76, HIGD2A, CYTH1, ESR1, CDH15, CTSS, GATA1,
TRAPPC3, CTBP1, ABCA6, IFT122, ASMTL, VWA7, EDEM3, LMO4, TAFAZZIN, OVOL1, CD44, FOXRED2, HNF4G, HSD17B11, ABCA5, GRN, BMP8A, CCDC22, ATP11A, COL1A1, KLHL21, UNC93B1, AKR1B1, ACOX3, IGHM,
CENPI, KIF5C, GLUL, AHR, CEP85, ACTG1, CDHR1, CZIB, HIGD1B, AK2, ECH1, FBL, ATP2C1, BIK, PLCE1, BCR, AKR1A1, MPC2, TLCD3A, CETN1, ADH5, CCDC59, EPHA3, GFAP, C11orf71,
CPSF6, BMP7, PNMA2, FDFT1, CHRNA9, AKT1, DCK, BNC2, CEP68, STIMATE, C11orf24, SH3BP5, ARHGAP22, AMDHD2, EIF5B, GHR, GSK3A, BUB1, G6PC2, CAV2, MBNL2, TLR5, RHOV, DSC3, TKFC,
ADCYAP1, CCR2, CSF3R, EIF6, RNMT, HRC, CD99, LOXL1, ATP6V1E1, NKAPD1, MIA2, GLP2R, CYLD, ARHGEF10, DPM2, HLF, APBA1, PMM2, SPEN, CFH, JPT2, ERLIN1, GPC1, KRT12, CAPRIN1,
FAAP100, MELK, CLDN7, AMT, KCNJ3, FSCN1, PLS1, DDX31, ATP11B, ZC3H7B, GTF2H3, DICER1, ANP32A, FOXF1, AP3D1, CCKAR, EIF4E2, CAPG, PCCB

Down-regulated or lower (257):
AASDHPPT, ABCD1, ABCE1, ACKR4, ACTB, ACTR5, ADAM5, ADCY1, ADGRA2, ADGRB3, ADGRE3, ADI1, AFF1, AGFG1, AJAP1, AKAP13, ALAD, ALDH9A1, ALDOA, ALDOC, ALG8, ALPK1, AMD1, ANAPC5, ANKHD1,
ANKLE2, ANKRD12, ANKRD13C-DT, ANKRD2, APAF1, APEX1, APMAP, APPBP2, ARHGAP26, ARHGAP35, ARHGDIB, ARHGEF12, ARHGEF18, ARL6IP4, ARSB, ARSD, ASB1, ASMT, ASPN, ASTN1, ATN1, ATP2A3, ATP6V0C, ATP6V1D, ATP8B2,
ATP9A, BAD, BAZ2A, BBLN, BCAR3, BCL6, BRD3OS, BTN3A1, C2CD2, CACNA1I, CACNG1, CALM3, CAMLG, CAPN3, CAPNS1, CAPRIN1, CARS2, CASP10, CCDC91, CCNK, CCR1, CCT3, CD24, CD3G, CD4,
CD44, CD7, CD80, CD84, CD86, CD8B, CDC14A, CDC16, CDC25A, CDC27, CDC6, CDH18, CES3, CHFR, CIITA, CLCA1, CLEC1B, CLEC5A, CLN3, CLUL1, CMPK1, CNIH1, CNOT4, COA1, COL11A1,
COL1A1, COPS7B, COPS8, COPZ1, COX7A2, COX7B, CREBBP, CRISP3, CRK, CRYAB, CRYBB1, CSGALNACT2, CSTF1, CTNNA1, CTSE, CTTN, CXCL2, DAXX, DBN1, DBP, DCAKD, DCBLD2, DDX47, DEGS1, DGCR6L,
DIMT1, DLX4, DOT1L, DPT, DSP, DUSP3, DUSP7, DYNLL1, EBP, EFCAB14, EGFR, EI24, EID1, ELAVL1, ELK4, EMC9, ERG28, ETF1, FBLN2, FBRS, FBXO11, FBXW4P1, FERMT2, FLAD1, FLJ11292,
FOXG1, FOXN1, FRMPD1, FRZB, FYN, GABBR1, GABBR2, GABRG2, GAR1, GAS7, GFI1B, GGA1, GINS3, GK, GNPAT, GORASP2, GPATCH3, GPR161, GRAMD1C, GRB14, GRIN1, GTF2A1, GUCY1A2, H2AC6, HBB,
HLA-DRA, HPCA, HUS1, IFFO1, IKBKE, IL1R1, IPO13, KCNK5, KIFBP, KLF15, LAGE3, LBR, LINC01565, LRCH1, LRRC41, LSM14A, LSM6, LSR, MAPK9, MARS1, MIF, MNAT1, MRM1, MSH6, MYL9,
NENF, NIBAN1, NPEPL1, NR2E3, NR2F6, NR4A3, NRIP3, NRP1, NRSN2, NRTN, NUDT21, ODR4, OXCT1, P4HA2, PHC1, PLK1, POP4, PPP1R14B, PRDX3, PRMT8, PSME1, PSME2, PTGS2, PTK2, PTPN21,
PVR, RAB31, RAB3GAP1, REEP4, RETREG1, RETREG2, RPA1, RPL39L, RREB1, RRN3, SACK1E, SATB1, SHB, SPINK2, STAT5B, TAOK2, TARBP1, TCF12, TEP1, TGFBR2, TIMM10B, TIMM17B, TM4SF1, TMEM230, TMEM97,
TOR1A, TOX4, TRAPPC6A, TRIM2, WBP1L, WNT7A, WSB2

Set: CPC010 MCF7 24H-BRD-K92317137-10.0
